Gene set: AD-70-LA75_1uM
Species: Homo sapiens
Database: Harmonizome dataset NIBR DRUG-seq U2OS MoA Box Gene Expression Profiles
Description: Dose=1uM, Thiotepa, DNA alkylating agent;Cytochrome P450 Oxidase Inhibitors targeting CYP2B6, CYP2A6 (Novartis, 5453)
Link: https://pubchem.ncbi.nlm.nih.gov/compound/5453
Set type: drug perturbation
Association: gene-drug perturbation associations by differential expression of gene following drug perturbation
Measurement: gene expression by RNA-seq

Increased expression (1):
FHL2

Decreased expression (2):
JPT1, MAGED1
